Organism: Homo sapiens
Source: ChEA3 benchmark signatures
Content: genes that go up after a single transcription factor is knocked out, knocked down or overexpressed (GEO study)

Genes (305):
H4C3, UIMC1, S100A4, S100A6, ENO2, CLK1, SNORA48, SNORA68, BNIP3, CCL26, PFKFB3, RNU1-3, RPS18, SNORA50A, SYT1, USP17L6P, SNORA52, H2AC13, BST2, SNORA3A, GJA1, COL6A2, MAMDC2, HBA1, CALHM5,
SLITRK6, SDC4, SNORA20, H4C2, TIE1, CRYAB, ITGB3, SNORA5A, EMP3, SCARNA7, FAM162A, NCF2, CXCR4, SCARNA22, SNORA71D, SNORA21, ETV3L, AGR2, SNORD68, SNORA7B, FRMD4B, ATP6V0D2, SNORA16A, SNORA38B, TBXAS1,
ANGPTL4, EML6, PLTP, SNORA57, NDRG1, EGLN3, USP17L20, GMFG, TCN1, SNORD82, FOS, MILR1, SLC2A3, HSD17B3, CPE, EMP1, SNORA64, CXCL8, NDUFA1, FAM13A, H3C10, IFITM1, KRTAP5-4, SAT1, ZNF25,
MAGEC2, KRT7, SNORA80E, IFIT1, KLHL24, SCARNA1, ARRDC3, SPOCK3, PLAU, TPPP3, ARHGAP30, ROCK1P1, ERRFI1, SNORD57, PCDH18, TERC, MT1E, SNORD45B, H2AC4, RASSF4, PDK4, HSPB1, TMPRSS15, TNFSF15, COX6C,
RGCC, SNORA14B, H4C6, H6PD, JUNB, TOB2, HSPA1A, ATL1, CYBA, RPL27, TNC, MYL6, GSN, RPS27A, SNORD13, F13A1, KIR2DL4, MAP3K7CL, CST4, SCARNA12, CD82, SNORA49, DPYSL3, SCARNA10, ACTA1,
COL6A3, PCDHB15, FCGR2B, GRB10, P4HA1, SCARNA4, DNAH11, RPL9, CREBRF, SPANXB1, IGFBP3, SERPINA1, SNORD32A, PCDHB11, RNU5A-1, SLC1A1, MMP2, PLEK, FN1, SNORD94, HMGCS1, SNORD60, SNORD13P3, BHLHE40, HSPA7,
HSPA1B, PRSS3, PODXL, ADTRP, RNA28S5, SNORA22, TAGLN3, CLDN4, SNORA71A, USP17L2, RCN3, REXO1L1P, VEPH1, RPPH1, SERPINA3, ICAM1, PAEP, TMEM51-AS1, EPHA7, LINC00623, SULT1B1, RNF128, MALAT1, KYNU, SLC2A14,
RNU4ATAC, TMSB4X, MT1X, CA9, SNORD46, LYZ, PCDHB9, SNORA73A, TRHDE, PDE4D, DPT, PDK1, SEC61G, CNIH3, SNORA24, COX7B, LTBP2, VTRNA1-1, TIMP1, HMOX1, SCARNA6, AKAP12, BCL2A1, SNORD41, B3GNT5,
RNU4-2, TMEM256, PMEPA1, IFI27, COX7A2, RGS2, SNORD1C, PTPN22, SNORD35A, RNU2-1, EDNRA, LTBP1, NRP2, SNORA23, SCARNA13, CSF2, CD59, RNF181, LGALS1, ZNF595, STC1, PRR20A, MIR1307, PTN, ITGB8,
TMSB10, SPARC, RNU5E-1, RMRP, SERPINF1, STK32A, SNORD105, KDM3A, SNORD33, IFIT2, ANK3, SMIM5, TUBA1A, SELENOW, TNFSF10, COL1A2, TGFBI, SNORA14A, SNORD104, PCDHB12, SNORD15B, TNFRSF19, KLHL4, ITGA10, SNORA37,
TGIF2LY, PFKFB4, CST1, RNU11, RNU4-1, FLRT3, SF3B6, AQP1, RNU1-28P, CALHM6, DDIT4, SNORA60, PRSS3P2, ADAMTS6, RPS12, PTGS2, HLA-E, SRGN, CNTN1, PDE2A, PCDH9, ZFAND6, SNORA38, SPON1, SCARNA9,
SNORD53, MT1JP, SNORA28, CCDC102B, SLFN5, PAM, HLA-L, FILIP1L, NET1, RPS27, CA3, DNM1P46, SNORA54, KDM7A, TCEAL9, SERPINE1, GBP2, SCARNA17, H2BC3, SNORA71C, CD96, GRAP, SNORA10, SCARNA5, PDE4B,
RPL39, MAP4K4, TMSB4XP6, HSPA6, COXFA4

Experiment: TET1 OE HUMAN GSE43741 CREEDSID GENE 2855 UP
